NEK7 knockdown 96h A375
Homo sapiens, Enrichr library L1000 Kinase and GPCR Perturbations

Set type: genes differentially expressed after knockdown, knockout, mutation or overexpression of the named gene
Resource: https://clue.io/

Up-regulated or higher (300):
RPS6KB2, ZNF79, TBX1, MC2R, ZNF224, HTR1A, FRMPD1, WNT6, PTPN1, TAS2R7, OR12D3, AP4S1, EMX1, RPS6KA6, ZNF180, PDE5A, MGAT3, PAX4, CYP2B6, GABRQ, ZNF345, SCN8A, ITFG2, ZNF75D, PAFAH1B1,
SPIDR, MCHR1, PSG2, ZNF235, NPHS1, ZSCAN2, ZNF695, GAS8-AS1, ESS2, CFAP74, DPY19L1P1, HCG4B, KIR3DL1, KCNB2, AKAP9, PPARD, THRB, MCM3AP, GPR132, ZNF154, LOC100131532, LINC00652, DOP1A, GNAT1, RASA3,
PRX, PCDHGB6, SLC25A30, TAS2R4, IL25, MYL5, EFR3B, CAV3, KIR2DS4, GPLD1, DYNC1LI1, TNPO2, ATP2B3, PRDM14, PLA2R1, ZNF549, PCDHB8, ENTREP2, ID2B, OR3A1, ANKS1B, PRO2964, SEMA7A, SAYSD1, ILRUN,
OR2H2, OR7A10, NPBWR2, MAP3K7, MAU2, PDE12, ATP6V0A2, USP29, FGF5, TAS2R1, SUPT7L, SAA3P, ZNF770, CCNT2, CRHR2, FSCN2, LPA, KCNMB3, GPR50, ZNF205-AS1, COLEC10, PDZD7, KIAA0509, TCL6, DNAJC4,
FLJ13224, STRN4, DOT1L, OPRD1, CACNA1E, DCLK2, MIER2, DAB1, LIN7B, PTGS2, RNF25, TAF6L, IGSF9B, ITGB1, OR1G1, MAPRE3, LZTS1, SLITRK2, ATPAF2, PCDHA6, BPY2, KCNC4, SGCD, H2AC15, DOHH,
EPCAM, SGCA, OR6A2, LINC00474, FFAR3, SNX13, ATG2B, TRIM10, CHRM2, TRIP11, TMOD2, LGALS13, DGCR8, RBPJL, SLC12A3, PPBPP2, TECTA, C5AR2, MAST2, GALNT8, SP2, ZBTB3, KLHL35, RARB, FMO6P,
ZNF223, NEU3, KAT6B, MAGI2, CROCCP3, CLCN1, CBFA2T2, EPM2A, MMP24, ZNF484, LINC01587, FAM186A, GRID2, CYP2C19, DAGLA, SLC2A4, TRHR, ADAMTS6, KIR2DL1, ARHGAP35, PDE4A, LINC03124, IBA57, DIAPH2-AS1, CTAGE11P,
OR11A1, HEXA-AS1, WRNIP1, SLC49A3, ASCL3, SIK2, NSUN7, GNAT2, NF1, CCT8L2, MGC2889, NPAP1, TAOK2, CHD2, DOCK5, KIAA1614, CFTR, POFUT2, GUCY1A2, ASMT, PRKG1, TMEM8B, PNLIPRP1, CACNA1C, LOC100131825,
AKAP5, MC5R, EXOSC1, VN1R1, STEEP1, ZNF471, CNR2, GCNT4, TAS2R16, NPY2R, PPARA, SCAND2P, CACNG2, ADCY1, OPRK1, FEM1B, FOXP3, GRAP, KRTAP2-4, FETUB, THAP4, KCNA1, USH2A, H3C12, ZNF749,
RCE1, PACS1, NMBR, ZNF816, GPER1, TET3, CAB39L, TAS2R14, CYP2U1, ERC1, GAB1, GLP1R, ZNF221, RIC3, ASB1, LOC100508797, B3GALT5, ZNF225, KCNH6, ADAM3A, PMFBP1, ZNF3, GRM6, ZBTB7A, NR2E3,
APC, ZNF132, RPE, IL18BP, CRX, OR10H3, ZCCHC10, OR1E1, TP53I11, HIF3A, GPR75, SPIN2A, SOX14, CHRNB4, GRIN2B, PTPN9, NAG18, PIAS4, KHDRBS2, RNF17, ULBP1, BAIAP2L2, MASP1, HMGXB3, NR5A1,
FLJ11292, LINC00574, TBC1D29P, HYDIN, PTK2B, TACR1, CTAGE1, GABRA4, GPR12, SMAD6, LARGE1, RRN3P1, MTSS2, TAS2R13, IL36R, NPVF, TMPRSS5, FZD9, CEP41, MMP27, ZXDB, RRH, ZNF557, C14ORF56, GOLGA8G

Down-regulated or lower (300):
ENOSF1 PEX16 MATR3 PRKAA2 CLIP4 RNF126P1 SDAD1 CSTF3 S100A6 IFT38 LINC00328 RPL23AP53 BECN1 CZIB RPL35A RPS27 KDSR TAP2 RPS6 BABAM2 SSX3 RPS15 PKD2L1 PCDHB12 RPL21
TCP10L3 CRYBA1 HGH1 N4BP2L2-IT2 RPLP0 PMVK CBX5 HSPD1 KHDRBS1 TRGV5 ZC3H13 KANK2 NUDT18 ZCWPW1 TASOR PFN1 ARHGAP1 RPSA BCAS2 NKX2-5 HMGB1 EXOSC7 CSN1S1 ATP8A2 CDKN1C
SZRD1 MKRN2 GAPVD1 RPL39 SLC19A1 CIZ1 LGALS13 ZMAT5 RXFP3 AP5S1 BLVRA RPS10 TAFAZZIN NOP56 TTC1 TMSB10 PIK3C3 JRK MAPK14 OSM BTG4 TNXB PSMB1 RPS19 DOLPP1
LHX5 MT2A PREX2 DRG1 PPP4R2 DTX2P1-UPK3BP1-PMS2P11 RPL5 EDA2R MGAT5 AKAP4 LLPH NUDC CRYBG2 RPL17 TBP TMCO1 FNBP4 RPL13A CRADD JPT2 SIRPB1 GDI2 MAGEC2 ECH1 RPL41
VIM RAB27A ASAH1 RPL27 RBP3 RPS23 RPL23A MFN1 ACOT8 GLE1 CFL1 GH2 LHCGR B4GALT2 HEATR3 DCHS2 PLOD3 TRAP1 ANGPT4 NOL12 ZNF174 ADAMTSL4 TAAR3P ROS1 PTCH2
NPRL3 IFT25 SLC2A8 HOXD10 SCP2 TNFSF11 SMARCC1 IK GMPS RPS29 SPG21 HEMK1 ERG28 ME2 RPS16 PSME2 CLN3 PPIA IFI35 HAUS4 MTNR1B CYLC1 KCNJ12 LYZL6 RPL12
ANAPC15 GSTCD MUC8 DIAPH1 MRPS34 RPS4X SDHB LY6G6E ZNF143 YES1 MTHFR RABGGTA DDRGK1 TSPAN6 PIDD1 TOP3A ACACA HFE LOC730227 DHX29 PMS2P3 HSD17B11 MUC3A ACTG1 SCLY
ZNHIT3 SPART CREBBP ZCCHC4 CHRNA6 CCDC70 PAX9 NOS1 CBX8 FFAR2 USO1 DOK2 CRTAP AKAP7 GSK3A NRDC RASSF8 CIAO1 MYH15 UBOX5 OGFOD2 XYLT2 SLC25A11 RAB3D LENEP
SAP30 PCM1 KIAA0586 AKAP13 MBTPS2 KIR3DX1 RNFT2 DVL2 RPL7A EEF1A1 APAF1 MRPL28 PHF1 C16orf95 SF3A1 GTF2A2 RPL32 RPS18 TPSG1 NUP205 NR2F6 KCNAB3 CDC42EP2 PAK2 FAH
GTF2H5 PLCG1 SDHD LONRF3 PSMB3 ADRB3 H4C7 NECAB3 CYP2A7P1 KYAT1 VAPB AGO1 SMO BRD8 TRAFD1 EPRS1 ADARB2 ZNF692 PLCB2 PMS2P1 THTPA CDC20 PYGL RPL30 C1QBP
ASIC2 WAS LBR LILRA1 FNDC8 PSMD4 VIPR2 COPE OR10C1 FBXL15 GABRG3 LRRC14 STAMBP ARHGAP6 SPAG7 POLR2H RPL14 TADA3 BUB1 PITX3 YME1L1 DNAJC8 PRKAG1 PIGO HYAL3
COL19A1 GIPR RPS13 HOXA6 ANKZF1 TM9SF2 COG4 TTLL12 RPS2 PARP2 AIMP1 FAM66D FAM3A YTHDC1 RAB5C SSX5 PUF60 ABCB11 ING1 THAP11 CCHCR1 STX17 PCNA RPLP1 AAAS
